Ornidazole_SW 1271
Homo sapiens, Harmonizome dataset Tahoe Therapeutics Tahoe 100M Perturbation Atlas

Ornidazole perturbation in SW 1271 cell line (Tahoe Therapeutics)

Set type: drug perturbation
Association: gene-drug perturbation associations by differential expression of gene following drug perturbation
Measurement: gene expression by RNA-seq

Increased expression (100):
HILPDA, FMNL2, FNDC3B, SMAD3, PPFIBP1, RAD51B, SMYD3, ANKRD11, WAC, ERBIN, HNRNPU, KIAA1328, ZC3HAV1, IMMP2L, PLOD2, ERO1A, ATXN1, MACF1, UBR5, SOD2, YAP1, MAP4K4, UACA, P4HA1, ZFAND3,
APP, PTK2, PALM2AKAP2, RAB1A, LRRFIP2, COG5, NAV2, SLC35F2, ABL1, PARD3, SNX14, SET, SETD5, RBM39, DERA, UBE2E2, ESYT2, PHLDB2, PHF21A, KCMF1, PITPNC1, VMP1, JMJD1C, PHF20, IGF2BP2,
AKAP12, NAMPT, NKTR, ARL6IP1, RAB10, CRY1, NUP58, ADAM10, USP37, OSBPL8, RASA2, NUMA1, AKT3, NAP1L1, DLGAP4, ANKRD17, ANKRD36C, MAPK8, HIVEP2, COA1, SLMAP, FUS, SBF2, PPP6R3, UBE2K,
TXNIP, SEC24A, LRRFIP1, TANC2, UBR4, KDM6A, SMC6, TRA2A, CTNND1, CUL4B, ANKIB1, BAIAP2L1, MYH9, SOS2, TMCC1, C2orf42, ZFAND6, YY1, RIN2, HUWE1, ELF2, RICTOR, FLNB, ARID2, ZMYM2

Decreased expression (100):
- GAPDH (glyceraldehyde-3-phosphate dehydrogenase)
- FTH1 (ferritin heavy chain 1)
- LOC112694756 (uncharaterized LOC112694756)
- EEF2 (eukaryotic translation elongation factor 2)
- VIM (vimentin)
- TAS2R14 (taste 2 receptor member 14)
- SPTAN1 (spectrin alpha, non-erythrocytic 1)
- ZNF638 (zinc finger protein 638)
- POLR2A (RNA polymerase II subunit A)
- MAP1B (microtubule associated protein 1B)
- BDP1 (BDP1 general transcription factor IIIB subunit)
- RPL19 (ribosomal protein L19)
- PKM (pyruvate kinase M1/2)
- CAMKMT (calmodulin-lysine N-methyltransferase)
- RPL35A (ribosomal protein L35a)
- EPN2 (epsin 2)
- BSG (basigin (Ok blood group))
- RPL11 (ribosomal protein L11)
- EIF2S2 (eukaryotic translation initiation factor 2 subunit beta)
- PTGES3 (prostaglandin E synthase 3)
- RPLP1 (ribosomal protein lateral stalk subunit P1)
- ASH1L (ASH1 like histone lysine methyltransferase)
- P4HB (prolyl 4-hydroxylase subunit beta)
- PHF3 (PHD finger protein 3)
- DENND4A (DENN domain containing 4A)
- BIRC6 (baculoviral IAP repeat containing 6)
- HSP90AA1 (heat shock protein 90 alpha family class A member 1)
- AFF4 (ALF transcription elongation factor 4)
- HSP90AB1 (heat shock protein 90 alpha family class B member 1)
- TPI1 (triosephosphate isomerase 1)
- HLA-C (major histocompatibility complex, class I, C)
- FSCN1 (fascin actin-bundling protein 1)
- ABL2 (ABL proto-oncogene 2, non-receptor tyrosine kinase)
- CALM2 (calmodulin 2)
- BICD1 (BICD cargo adaptor 1)
- IARS1 (isoleucyl-tRNA synthetase 1)
- NCOA1 (nuclear receptor coactivator 1)
- HM13 (histocompatibility minor 13)
- TUBA1B (tubulin alpha 1b)
- CUL5 (cullin 5)
- RALY (RALY heterogeneous nuclear ribonucleoprotein)
- IGFBP3 (insulin like growth factor binding protein 3)
- GPATCH2L (G-patch domain containing 2 like)
- RPS14 (ribosomal protein S14)
- MED13L (mediator complex subunit 13L)
- LGALS1 (galectin 1)
- ARL15 (ARF like GTPase 15)
- ARIH1 (ariadne RBR E3 ubiquitin protein ligase 1)
- ZBTB10 (zinc finger and BTB domain containing 10)
- HMGA1 (high mobility group AT-hook 1)
- EEF1G (eukaryotic translation elongation factor 1 gamma)
- GNAS (GNAS complex locus)
- TUT4 (terminal uridylyl transferase 4)
- BRD2 (bromodomain containing 2)
- ADIPOR2 (adiponectin receptor 2)
- WNK1 (WNK lysine deficient protein kinase 1)
- AP2B1 (adaptor related protein complex 2 subunit beta 1)
- ZFAND5 (zinc finger AN1-type containing 5)
- SRSF10 (serine and arginine rich splicing factor 10)
- ATXN7 (ataxin 7)
- GFPT1 (glutamine--fructose-6-phosphate transaminase 1)
- GOLGA2 (golgin A2)
- PTMS (parathymosin)
- PABPC1 (poly(A) binding protein cytoplasmic 1)
- ARF4 (ARF GTPase 4)
- MTDH (metadherin)
- EHBP1 (EH domain binding protein 1)
- TBL1XR1 (TBL1X/Y related 1)
- LARS1 (leucyl-tRNA synthetase 1)
- UBB (ubiquitin B)
- NEK6 (NIMA related kinase 6)
- SEMA4B (semaphorin 4B)
- RDX (radixin)
- LIMCH1 (LIM and calponin homology domains 1)
- MLEC (malectin)
- LRBA (LPS responsive beige-like anchor protein)
- SCD (stearoyl-CoA desaturase)
- SCFD1 (sec1 family domain containing 1)
- GLCCI1 (glucocorticoid induced 1)
- CENPF (centromere protein F)
- NT5C2 (5'-nucleotidase, cytosolic II)
- PNPLA8 (patatin like domain 8, phospholipase A2)
- RPL7 (ribosomal protein L7)
- MED17 (mediator complex subunit 17)
- RHOBTB3 (Rho related BTB domain containing 3)
- RPL34 (ribosomal protein L34)
- PMEPA1 (prostate transmembrane protein, androgen induced 1)
- CBL (Cbl proto-oncogene)
- RB1 (RB transcriptional corepressor 1)
- AKAP9 (A-kinase anchoring protein 9)
- RPL35 (ribosomal protein L35)
- SERPINB1 (serpin family B member 1)
- ALCAM (activated leukocyte cell adhesion molecule)
- RABGAP1 (RAB GTPase activating protein 1)
- CLINT1 (clathrin interactor 1)
- ADGRG6 (adhesion G protein-coupled receptor G6)
- IKBIP (IKBKB interacting protein)
- PIBF1 (progesterone immunomodulatory binding factor 1)
- ANLN (anillin, actin binding protein)
- MECP2 (methyl-CpG binding protein 2)
